Organism: Homo sapiens
Source: ChEA3 benchmark signatures
Content: genes that go up after a single transcription factor is knocked out, knocked down or overexpressed (GEO study)

Genes (368):
AARS1 ABCF1 ACADM ACTG1 ACTN1 ACTN4 ACTR10 ADM AGO1 AGPAT1 AHCYL1 AHSA1 AKAP12 ALCAM ALDOA AMPD2 ANP32B ANXA1 ANXA2P2 AP3S1 APEX1 ARHGDIA ARL8B ARMCX6 ARPC1B
ARPC2 ASPM ATAD2 ATF4 ATP5MC3 ATP5PB ATP5PF ATP6V0C BAG3 BEX1 BEX3 BHLHE40 BHLHE41 CA12 CACYBP CALR CANT1 CAPZA1 CBX6 CCNA2 CCNB1 CCND3 CCNG1 CCT3 CCT4
CCT5 CD151 CD63 CDC20 CDCA8 CDK1 CDKN1A CENPA CEP55 CHCHD3 CKAP5 CKS1B CKS2 CLTC COL1A1 COL6A3 COMMD8 COPB1 COX5A COX6C COX7B CREB3L1 CREG1 CRYZ CSDE1
CSNK2B CSTF3 CTNNAL1 CUTA CYB5R3 CYC1 DDR1 DDX47 DLGAP5 DNAJA1 DNAJB1 DSG2 DTX4 DYNC1I2 EEF1A1P9 EEF1G EFHD2 EIF3CL EIF4B ELAVL1 EMP1 ENO1 ENO2 FABP5 FBXO7
FDFT1 FHOD1 FKBP4 FLNA FOLR1 FOXM1 FSCN1 FSTL1 FXR1 GABARAPL2 GMNN GNAS GNB2 GOLPH3 GOT1 GSTO1 GTF2A2 H2AZ1 H2BC12 H2BC12L H3P6 HADHB HAX1 HDAC2 HDGF
HIF1A HINT1 HJURP HLA-A HLA-G HMGA1 HMGN2 HNRNPA1P10 HNRNPK HNRNPL HNRNPUL1 HSP90AA1 HSPA1A HSPA1B HSPA4 HSPA6 HSPA8 HSPB1 HSPD1 HSPE1 HSPH1 HYOU1 IARS1 ID4 IFRD2
IGBP1 ITGA3 ITM2B JTB KARS1 KATNB1 KDELR2 KIF5B KLC2 KRT18 KRT8 LASP1 LDOC1 LMAN2L LOXL1 LSM1 MAGEA11 MAGEA3 MAP7D1 MAT2B MATR3 MCM6 MEA1 MFAP2 MGLL
MICALL1 MLH1 MLLT11 MMD MORF4L1 MORF4L2 MPRIP MRPL12 MRPL18 MRPL3 MRPL33 MSH6 MSX1 MT1G MT1H MT1HL1 MTCH2 MTREX MXRA7 MYBL2 NAA50 NARS1 NBL1 NCAPD2 NCOA4
NDC80 NDUFB3 NDUFC1 NDUFV2 NEDD8 NELFE NES NFE2L1 NONO NOP53 NPC2 NPIPA1 NPLOC4 NPTN NTAQ1 NUSAP1 NUTF2 P4HA2 PABPC1 PABPC3 PAPSS1 PARK7 PDCD6IP PDGFC PDIA6
PDLIM2 PEA15 PGK1 PHB2 PKD1P1 PKM PLAT PLCD1 PLIN3 PLK1 PLS3 PMP22 PNMA1 PODXL POLDIP2 POLR2G POM121C POMP POP4 PPIH PPM1A PPM1D PPP1CC PPP3CA PPP3CB
PPT1 PRAME PRPSAP1 PSAP PSMA6 PSMA7 PSMB3 PSMB5 PSMC6 PSMD14 PSMD2 PSMD7 PTBP1 PTCD3 PTGES3 PTMA PTMAP5 PTTG1 PTTG1IP QPRT RAB13 RAB6C RACGAP1 RAD21 RAP1B
RASSF7 RBMX RFC4 RHOB RHOC RHOQ RLIM RNF11 RPL12 RPL13 RPL14 RPL19 RPL21 RPL22 RPL23A RPL26 RPL4 RPN2 RPS23 RPS26 RPS27A RPS27L RPS6KA4 RPS8 RPSA
RRM2 RUVBL2 S100A6 SCRN1 SERPINH1 SERTAD2 SETP4 SF3B5 SFN SFPQ SH3BP5 SLC20A1 SLC38A2 SLC7A5 SLIRP SNAPC1 SNF8 SNRPE SOD1 SPAG5 SPAG7 SPARC SPCS1 STARD7 SUCO
SUZ12 SYPL1 TBCA TCEA1 TCTN3 TGFBI THAP12 TM9SF2 TOMM7 TOP2A TPI1 TPX2 TRIM28 TRMT112 TSPYL4 TUBA1B TUBA3C TUBA4A TUBB3 TUBB4B TUBB6 TUBG1 TUFM TXNL1 UAP1
UBE2C UBE2S UQCR10 USP5 VAPA VAT1 VCP WBP2 WDR45B WDR82 WT1 YARS1 YBX3 YME1L1 ZNF207 ZNF638 ZWINT ZYX

Experiment: WT1 OE HUMAN GSE5117 CREEDSID GENE 2720 UP
